Set: BA-38-MT25_0.1uM
Species: Homo sapiens
Database: Harmonizome dataset NIBR DRUG-seq U2OS MoA Box Gene Expression Profiles
Description: Dose=0.1uM, (2R)-3-[4-[(E)-3-[4-[(2-ethyl-5,7-dimethylpyrazolo[1,5-a]pyrimidin-3-yl)methyl]phenyl]prop-2-enyl]piperazin-1-yl]propane-1,2-diol (Novartis, 68378925)
Link: https://pubchem.ncbi.nlm.nih.gov/compound/68378925
Set type: drug perturbation
Association: gene-drug perturbation associations by differential expression of gene following drug perturbation
Measurement: gene expression by RNA-seq

Increased expression (1):
- ELOB (elongin B)
